# Tiapride-1200 mg/kg in Water-Rat-Heart-3d

Organism: Rattus norvegicus
Source: Enrichr library DrugMatrix
Set type: genes differentially expressed in rat or human cells and tissues after a compound
Resource: https://ntp.niehs.nih.gov/drugmatrix/

Up-regulated or higher (354):
Abca8a, Abcb6, Abcf1, Acaa2, Acadl, Acadm, Acads, Acot13, Acox1, Acsl1, Acta1, Acyp1, Adamts1, Adora3, Adprhl1, Aif1, Akt1, Alad, Alas1, Alb, Anpep, Anxa1, Anxa5, Ap2m1, Apoe,
Aqp7, Araf, Arhgap21, Arhgef12, Arl6ip5, Atf3, Atp1b1, Atp2b1, Atp5mc2, Atp5mf, Atp5po, Atp6v1f, Babam2, Bag3, Bet1l, Bmpr1a, Bnip1, Bola1, Bpnt1, Btbd10, Btg2, C1qa, Capn15, Casq2, Cavin2,
Ccdc141, Ccl5, Ccl6, Ccnd2, Cd36, Cd40, Cd63, Cdc42, Cdipt, Chchd3, Chkb, Chpt1, Chst10, Cidea, Cisd3, Clec4a3, Clns1a, Cmc1, Cnn3, Cops2, Cops4, Coq3, Cox17, Cox5a, Cox6a2,
Cpt1b, Csde1, Cstb, Ctsf, Ctsh, Cul3, Cyb5b, Cyp2e1, Dcn, Dcxr, Decr1, Depp1, Derl1, Dhdds, Dhrs7c, Dlat, Dlc1, Dnaja2, Dnajb9, Dnajc15, Dram2, Dsp, Dusp3, Dusp5, Dyrk2,
Echdc2, Eif2s1, Enpep, Ephx2, Ergic1, Fabp1, Fam111a, Fam98a, Fat1, Fcgrt, Fitm1, Fmc1, Folr1, Fos, Fyttd1, G0s2, Gbe1, Gclm, Ghdc, Gk, Glod5, Gpc1, Gpr21, Gpx3, Gsk3b,
Gstp1, Gypc, Hadh, Hadhb, Hccs, Hddc2, Heatr5b, Herpud1, Hipk2, Hltf, Hmga2, Hprt1, Hrg, Hspa5, Hspb8, Hspe1, Htra3, Idh3g, Ier2, Inhbe, Irf2bpl, Isca1, Itgb1bp2, Ivd, Ivns1abp,
Jtb, Jup, Kat2b, Kcnt1, Kdelr1, Khdc4, Klf4, Klf9, Kmt2b, Kmt2e, Kmt5a, Lamp1, Lamtor1, Lcp1, Ldaf1, Ldha, Ldhb, Lman1, Lmcd1, LOC100125365, LOC100910973, Lrpprc, Lsm12, Ltap1, Lzts2,
Mapt, Marchf5, Marcks, Mcrip2, Mdh1, Med1, Mgp, Mif, Mlip, Mlycd, Mmp14, Mpst, Mrpl9, Mrps23, Mylk3, Mypn, Naxe, Ndufa5, Ndufb10, Ndufb8, Nedd8, Nek7, Nexn, Nfib, Nfkb1,
Nit2, Nlgn2, Nme2, Nol3, Nomo1, Ntmt1, Nudt7, Nxph3, Oasl, Obscn, Ola1, Pacsin2, Palm2akap2, Pecr, Penk, Pfdn2, Pfdn5, Pgam1, Pgap4, Pgap6, Pgm2, Phlda1, Phldb1, Plcg1, Plpbp,
Plpp3, Pmpca, Popdc2, Ppfibp1, Ppp1cb, Ppp1r3c, Ppp3ca, Prkag1, Psma5, Psma6, Psmb3, Psmc1, Psmc2, Psmc5, Psmd12, Psme1, Psme2, Psmg1, Ptgr1, Pttg1ip, Pxmp4, Qki, Rab11a, Rab29, Rack1,
Rasa1, Rbis, Rbm10, Rbpms2, Rd3l, Retsat, Rexo4, RGD1561181, RGD1564906, RGD1565157, Rgs5, Rheb, Rhoa, Rmi1, Rnaset2, Rpl10, Rpl10a, Rpl32, Rpl6, Rps10, Rps11, Rps15, Rps17, Rps3a, Rps6,
Rrad, Rsl1d1, RT1-Da, RT1-DMb, Rtn4, Rufy1, S100a4, Sdf2l1, Sec31a, Selenof, Selenow, Serpini2, Slc25a20, Slc25a3, Slc25a30, Slc25a4, Smpd1, Snrnp27, Snrpel1, Sod1, Sorbs2, Sparc, Sparcl1, Spink8, Srrm2,
Stk10, Strip1, Stt3b, Stx4, Swi5, Tacr1, Tcf4, Tcp1, Tfam, Tfg, Timm10, Tle5, Tmed7, Tmem134, Tmem14c, Tmem223, Tmem41a, Tmem50a, Tmem82, Tnfsf12, Tnni3k, Tnnt2, Tob2, Tor1aip1, Tpd52l1,
Tppp3, Tpt1, Trap1, Trappc6a, Tsc22d4, Tspan12, Tst, Txnip, Ube2j2, Ube2r2, Ubqln4, Grp, Ugp2, Unc119, Urod, Use1, Uso1, Usp14, Vdac2, Vegfa, Vegfb, Vezf1, Vps51, Wdr45, Xirp1,
Ywhah, Zeb1, Zfp219, Zfp36

Down-regulated or lower (245):
Abhd14b, Acad8, Acta2, Actn2, Adam15, Adamts9, Adprs, Afg3l2, Agl, Akt2, Alas2, Alpk3, Apoo, Arf4, Arf5, Arhgef7, Asic3, Atp5f1a, Atp5f1c, Atp5f1d, Atp5mc1, Atp5mc3, Babam1, Banf1, Bcas2,
Bckdk, Brd2, Btbd1, Bzw2, C20h6orf136, Ca14, Calm3, Cav1, Cavin1, Cavin3, Ccng1, Ccni, Cd74, Cfl1, Ciao2b, Cisd1, Ckm, Clu, Coa5, Col4a1, Col4a5, Col5a1, Col6a3, Cops9, Cox7a2l,
Cox8b, Cryab, Cs, Csrp3, Ctdsp1, Ctsd, Cxxc5, Cycs, Dab2ip, Dazap1, Dennd5a, Desi2, Dnpep, Doc2g, Dpagt1, Dstn, Dusp7, Dusp8, Eef1g, Ehd2, Eif4a1, Eln, Etfb, Fabp4, Fam162a,
Fcf1, Fech, Fhl1, Fhl2, Flna, Gja1, Gnb1, Gpcpd1, Hacd1, Hand1, Hcfc1r1, Hhatl, Hibadh, Higd2a, Hk1, Hmgb2, Hopx, Hsbp1, Hspa8, Hspb6, Id3, Idh3a, Igfbp5, Ilk, Immt,
Inha, Inpp5a, Ipo7, Isg20l1, Kansl2, Kcnk3, Kgd4, Pnp, Lage3, Larp4b, Ldhal1, Lix1l, Lmod2, LOC685548, LOC690109, Ltbp4, Maf1, Map3k12, Marcksl1, Mfap5, Mfge8, Mpc1, Mrpl16, Mrpl17, Mrpl42,
Mrps25, Mrps7, Mtch2, Mxd4, Myadm, Myl3, Nap1l4, Napa, Napg, Ndufa10l1, Ndufa3, Ndufaf8, Ndufb11, Ndufb5, Ndufs2, Ndufs7, Nedd4, Nid2, Nipsnap1, Nnt, Nptxr, Nrep, Nudt3, Nudt4, Osbpl9,
Oxa1l, P4hb, Pabir1, Pacc1, Pacsin3, Pcbp1, Pcmtd2, Pcsk6, Pde4dip, Pdlim1, Pdp1, Pfdn1, Pgk1, Pkp2, Pla2g5, Plec, Pln, Podxl, Pole4, Postn, Ppp1ca, Ppp1r14c, Ppp2ca, Ppp2r1b, Prc1,
Prdx2, Prkar1a, Prpf6, Prph, Psma2, Psmb7, Ptpn11, Pts, Pyroxd2, Rab11b, Rai14, Rangrf, Rere, Rhoc, Rhot1, Rnf10, Rnf5, Rpl23, Rpl29, Rps20, Rpsa, Rtl8a, Scn7a, Sdhb, Sdhd,
Sf3b2, Sgcb, Sh3bgr, Sirt5, Slc2a4, Smad5, Snrpb, Snw1, Snx3, Sorbs1, Sox18, Srsf5, Stmn1, Tagln, Tcea3, Tcp11l2, Tfrc, Tgoln2, Thada, Tjp1, Tmcc2, Tmem256, Tmem38a, Tnni3, Tns1,
Tpm1, Tpm2, Tpm4, Trim72, Tsen34, Tspan3, Ttc13, Tubb4b, Tubb5, Ube2b, Ube2l3, Ubqln1, Ucp2, Uqcrh, Usp5, Vdac3, Vim, Wsb2, Zfand6, Zfx
